Organism: Homo sapiens
Source: Harmonizome dataset DeepCoverMOA Drug Mechanisms of Action
Set type: drug perturbation
Association: gene-small molecule associations by differential expression of gene following small molecule perturbation
Measurement: protein expression by mass spectrometry

High expression (100):
- HSP90AB3P (heat shock protein 90 alpha family class B member 3, pseudogene)
- HSP90AB4P (heat shock protein 90 alpha family class B member 4, pseudogene)
- MTNAP1 (mitochondrial nucleoid associated protein 1)
- CENPP (centromere protein P)
- FGB (fibrinogen beta chain)
- PTMA (prothymosin alpha)
- SLC30A5 (solute carrier family 30 member 5)
- H1-0 (H1.0 linker histone)
- CIAO2B (cytosolic iron-sulfur assembly component 2B)
- SP100 (SP100 nuclear body protein)
- RCHY1 (ring finger and CHY zinc finger domain containing 1)
- HNRNPA2B1 (heterogeneous nuclear ribonucleoprotein A2/B1)
- TTLL4 (tubulin tyrosine ligase like 4)
- RPL37 (ribosomal protein L37)
- UTP14C (UTP14C small subunit processome component)
- EWSR1 (EWS RNA binding protein 1)
- ZNF600 (zinc finger protein 600)
- MED10 (mediator complex subunit 10)
- BANF1 (barrier to autointegration nuclear assembly factor 1)
- PTRHD1 (peptidyl-tRNA hydrolase domain containing 1)
- NUDCD2 (NudC domain containing 2)
- ANKRD10 (ankyrin repeat domain 10)
- ALG14 (ALG14 UDP-N-acetylglucosaminyltransferase subunit)
- ERH (ERH mRNA splicing and mitosis factor)
- MRPS24 (mitochondrial ribosomal protein S24)
- PTMS (parathymosin)
- EEF1A1 (eukaryotic translation elongation factor 1 alpha 1)
- TRIR (telomerase RNA component interacting RNase)
- RPS26P11 (ribosomal protein S26 pseudogene 11)
- H1-3 (H1.3 linker histone, cluster member)
- RIC8B (RIC8 guanine nucleotide exchange factor B)
- DYNLL1 (dynein light chain LC8-type 1)
- RPS27A (ribosomal protein S27a)
- DOCK11 (dedicator of cytokinesis 11)
- PFKFB4 (6-phosphofructo-2-kinase/fructose-2,6-biphosphatase 4)
- ZNF317 (zinc finger protein 317)
- ANP32A (acidic nuclear phosphoprotein 32 family member A)
- FKBP1A (FKBP prolyl isomerase 1A)
- S100A2 (S100 calcium binding protein A2)
- TANGO2 (transport and golgi organization 2 homolog)
- NOVA1 (NOVA alternative splicing regulator 1)
- SPC24 (SPC24 component of NDC80 kinetochore complex)
- NFIA (nuclear factor I A)
- ZC3HAV1L (ZC3HAV1 like)
- PLOD2 (procollagen-lysine,2-oxoglutarate 5-dioxygenase 2)
- HNRNPA1 (heterogeneous nuclear ribonucleoprotein A1)
- H1-4 (H1.4 linker histone, cluster member)
- RNF141 (ring finger protein 141)
- NPM3 (nucleophosmin/nucleoplasmin 3)
- YWHAQ (tyrosine 3-monooxygenase/tryptophan 5-monooxygenase activation protein theta)
- FABP5 (fatty acid binding protein 5)
- POLR2I (RNA polymerase II subunit I)
- HPCAL4 (hippocalcin like 4)
- PPARD (peroxisome proliferator activated receptor delta)
- ZNRF1 (zinc and ring finger 1)
- SLC25A21 (solute carrier family 25 member 21)
- PLEKHA2 (pleckstrin homology domain containing A2)
- ZNF428 (zinc finger protein 428)
- FAM117A (family with sequence similarity 117 member A)
- RNF220 (ring finger protein 220)
- RHOB (ras homolog family member B)
- COPS8 (COP9 signalosome subunit 8)
- CDCA7 (cell division cycle associated 7)
- PGGHG (protein-glucosylgalactosylhydroxylysine glucosidase)
- COA7 (cytochrome c oxidase assembly factor 7)
- CLCN6 (Cl-/H+ antiporter 6)
- CDC34 (cell division cycle 34, ubiquitin conjugating enzyme)
- METAP1 (methionyl aminopeptidase 1)
- RBM23 (RNA binding motif protein 23)
- NPHP4 (nephrocystin 4)
- ONECUT2 (one cut homeobox 2)
- MAPK8IP3 (mitogen-activated protein kinase 8 interacting protein 3)
- CENPO (centromere protein O)
- SARDH (sarcosine dehydrogenase)
- VWDE (von Willebrand factor D and EGF domains)
- PRMT2IP (PRMT2 interacting protein)
- NDRG1 (N-myc downstream regulated 1)
- RMI2 (RecQ mediated genome instability 2)
- GABPB1 (GA binding protein transcription factor subunit beta 1)
- KCTD18 (potassium channel tetramerization domain containing 18)
- NDUFAB1 (NADH:ubiquinone oxidoreductase subunit AB1)
- ADISSP (adipose secreted signaling protein)
- PROS1 (protein S)
- ADAT3 (adenosine deaminase tRNA specific 3)
- CACNA2D2 (calcium voltage-gated channel auxiliary subunit alpha2delta 2)
- PHKG2 (phosphorylase kinase catalytic subunit gamma 2)
- UQCRH (ubiquinol-cytochrome c reductase hinge protein)
- SMN1 (survival of motor neuron 1, telomeric)
- ZNF302 (zinc finger protein 302)
- ADGRA3 (adhesion G protein-coupled receptor A3)
- RAP1GAP (RAP1 GTPase activating protein)
- HINT2 (histidine triad nucleotide binding protein 2)
- ZCCHC10 (zinc finger CCHC-type containing 10)
- RPP14 (ribonuclease P/MRP subunit p14)
- NNT (nicotinamide nucleotide transhydrogenase)
- PTBP2 (polypyrimidine tract binding protein 2)
- MARCHF6 (membrane associated ring-CH-type finger 6)
- RANBP1 (RAN binding protein 1)
- PPP3R1 (protein phosphatase 3 regulatory subunit B, alpha)
- JARID2 (jumonji and AT-rich interaction domain containing 2)

Low expression (100):
KMT2B, ELOVL6, HMBOX1, PPP1R26, HSP90AA4P, TBC1D32, JAG2, NIPA1, COL7A1, SYN2, HSPA8, CEP89, FBXL2, NEU3, FSIP2, MSH5, NAP1L1, B4GALNT1, TMEM64, KLHDC8B, TMOD1, STYX, COBL, DCBLD1, TCAIM,
SLC27A3, WHAMM, TOR2A, NAT9, NOMO1, GAS2L1, ABTB3, ADCK1, MCOLN1, CNTLN, SLC12A4, SLC12A9, CD63, FHL1, SELENOK, LSM10, SNAPC2, AURKAIP1, DCAF6, DEF8, KIAA0930, PIP5K1A, TRAPPC5, CA8, ZRANB1,
IFITM3, NR1D2, DES, PRKD1, ANK2, FOXRED2, DUOX1, SLC38A1, PIGL, TAPT1, STX4, VCPKMT, SCO1, NIN, F5, GDF15, ICOSLG, C1GALT1C1, DXO, XIRP2, SLC44A2, RBX1, PDXK, MPV17L2, TTYH2,
CADPS2, SPPL2A, BAK1, SLC7A6OS, CKM, SERPINE1, TP53I11, F2, VMP1, FBXO45, RFT1, STARD3NL, PRR36, VSIG10, SRPX, VAMP3, KIF16B, SEMA4D, CCDC117, SEC11C, EIF2B4, HOXA7, SHKBP1, CAB39L, AGO3

Gene list: Anastrozole
A 1,2,4-triazole compound having a 3,5-bis(2-cyano-2-propyl)benzyl group at the 1-position. (Chemical Entities of Biological Interest Ontology, CHEBI_2704)
Link: https://pubchem.ncbi.nlm.nih.gov/compound/2187
